Organism: Homo sapiens
Source: Harmonizome dataset CMAP Signatures of Differentially Expressed Genes for Small Molecules
Set type: small molecule perturbation
Association: gene-small molecule associations by differential expression of gene following small molecule perturbation
Measurement: gene expression by microarray

Increased expression (100):
- ADAM28 (ADAM metallopeptidase domain 28)
- AKAP8L (A-kinase anchoring protein 8 like)
- ALOXE3 (arachidonate epidermal lipoxygenase 3)
- BAGE (B melanoma antigen)
- BATF (basic leucine zipper ATF-like transcription factor)
- BEX1 (brain expressed X-linked 1)
- BIRC7 (baculoviral IAP repeat containing 7)
- CAMKV (CaM kinase like vesicle associated)
- CBL (Cbl proto-oncogene)
- CCNG2 (cyclin G2)
- CCR7 (C-C motif chemokine receptor 7)
- CCZ1 (CCZ1 vacuolar protein trafficking and biogenesis associated)
- CLCA2 (chloride channel accessory 2)
- CLIC5 (CLIC family member 5)
- CLPS (colipase)
- CNTNAP2 (contactin associated protein 2)
- COL17A1 (collagen type XVII alpha 1 chain)
- COL1A2 (collagen type I alpha 2 chain)
- CRYBG2 (crystallin beta-gamma domain containing 2)
- CSPG4 (chondroitin sulfate proteoglycan 4)
- CWH43 (cell wall biogenesis 43 C-terminal homolog)
- DIAPH2-AS1 (DIAPH2 antisense RNA 1)
- DNAJA4 (DnaJ heat shock protein family (Hsp40) member A4)
- DNAJB12 (DnaJ heat shock protein family (Hsp40) member B12)
- DNAJC24 (DnaJ heat shock protein family (Hsp40) member C24)
- DTNA (dystrobrevin alpha)
- EFNB3 (ephrin B3)
- EFR3B (EFR3 homolog B)
- EMP1 (epithelial membrane protein 1)
- ETV1 (ETS variant transcription factor 1)
- FAS (Fas cell surface death receptor)
- FLJ11292
- GAB1 (GRB2 associated binding protein 1)
- GADD45G (growth arrest and DNA damage inducible gamma)
- GAL3ST4 (galactose-3-O-sulfotransferase 4)
- GJA8 (gap junction protein alpha 8)
- GOLGA8A (golgin A8 family member A)
- GPR27 (G protein-coupled receptor 27)
- GSPT1 (G1 to S phase transition 1)
- HDAC6 (histone deacetylase 6)
- HIPK3 (homeodomain interacting protein kinase 3)
- HNF4A (hepatocyte nuclear factor 4 alpha)
- HSF2BP (heat shock transcription factor 2 binding protein)
- IFITM1 (interferon induced transmembrane protein 1)
- IFT70A (intraflagellar transport 70A)
- JHY (junctional cadherin complex regulator)
- KCNIP1 (potassium voltage-gated channel interacting protein 1)
- KCNJ2 (potassium inwardly rectifying channel subfamily J member 2)
- KIF1C (kinesin family member 1C)
- KIR2DS1 (killer cell immunoglobulin like receptor, two Ig domains and short cytoplasmic tail 1)
- KLF12 (KLF transcription factor 12)
- LAT2 (linker for activation of T cells family member 2)
- LDLRAD4 (low density lipoprotein receptor class A domain containing 4)
- LGALS8 (galectin 8)
- LPIN1 (lipin 1)
- LUM (lumican)
- MLLT3 (MLLT3 super elongation complex subunit)
- MMP16 (matrix metallopeptidase 16)
- MMP9 (matrix metallopeptidase 9)
- MORC1 (MORC family CW-type zinc finger 1)
- MTRF1L (mitochondrial translation release factor 1 like)
- MUC7 (mucin 7, secreted)
- NCF4 (neutrophil cytosolic factor 4)
- NFKBIL1 (NFKB inhibitor like 1)
- NR4A2 (nuclear receptor subfamily 4 group A member 2)
- NTNG1 (netrin G1)
- NTRK2 (neurotrophic receptor tyrosine kinase 2)
- OAZ3 (ornithine decarboxylase antizyme 3)
- OR12D2 (olfactory receptor family 12 subfamily D member 2)
- OSR2 (odd-skipped related transciption factor 2)
- PCDHA5 (protocadherin alpha 5)
- PDLIM5 (PDZ and LIM domain 5)
- PGPEP1 (pyroglutamyl-peptidase I)
- PKNOX2 (PBX/knotted 1 homeobox 2)
- PLEKHG3 (pleckstrin homology and RhoGEF domain containing G3)
- PPARD (peroxisome proliferator activated receptor delta)
- PRR15L (proline rich 15 like)
- PTPRG (protein tyrosine phosphatase receptor type G)
- PYGO1 (pygopus family PHD finger 1)
- RAPGEF2 (Rap guanine nucleotide exchange factor 2)
- RETREG1 (reticulophagy regulator 1)
- RNF32 (ring finger protein 32)
- RRP12 (ribosomal RNA processing 12 homolog)
- SCD (stearoyl-CoA desaturase)
- SETDB1 (SET domain bifurcated histone lysine methyltransferase 1)
- SFRP4 (secreted frizzled related protein 4)
- SH2D2A (SH2 domain containing 2A)
- SMC1A (structural maintenance of chromosomes 1A)
- SOAT1 (sterol O-acyltransferase 1)
- SUPT20H (SPT20 homolog, SAGA complex component)
- SYNGR3 (synaptogyrin 3)
- TFPI (tissue factor pathway inhibitor)
- TFR2 (transferrin receptor 2)
- THNSL2 (threonine synthase like 2)
- TPTE (transmembrane phosphatase with tensin homology)
- VWA5A (von Willebrand factor A domain containing 5A)
- ZMIZ2 (zinc finger MIZ-type containing 2)
- ZNF214 (zinc finger protein 214)
- ZNF280B (zinc finger protein 280B)
- ZNF467 (zinc finger protein 467)

Decreased expression (97):
CNN1, PPP2R3B, TNFSF12, LRRC61, BTBD2, LMCD1, PLBD1, SPTBN2, FRMPD1, C1RL, LRP3, GTF3C5, LOC100287590, GRINA, KIAA0319L, EFNA3, TSPAN2, MTSS2, ARMC6, RAD54L2, SOX21, NOL12, URM1, GLS2, SNPH,
OLFML2A, STEAP4, TMPRSS4, MAP4K2, NRSN2, ZNF528, ANKRD2, ITGB7, TMEM132A, SULT1B1, IFT140, KANSL3, MICAL1, ITGA10, ZNF767P, CASS4, ZCWPW1, PLEKHF1, MRAS, GRM4, ZNF428, MYOZ3, SCUBE3, CEMP1, C8A,
ALPK1, GSTA3, STX5, CTSF, FOXA1, SSBP3, CLTCL1, ZNF276, SAMD9, XAB2, RAPGEFL1, CAMKMT, LRRK1, ARHGEF26, CLEC16A, VEGFB, ANKZF1, ACE, MFGE8, LIME1, PDE12, CBX8, MMP2, SMPDL3B, TBC1D17,
SLC9A3, GABBR1, FBXL2, SEMA4D, TUBB2B, ARHGEF16, C22orf46P, NTSR1, MGP, MRPS18C, PPP1R3C, SPATA1, CCDC198, ANG, HOXA6, TLN1, NT5M, LY6E, NAA80, FKBP5, NT5DC3, IL1RAPL2

Set: molindone-4199
